Set: CPC006 HA1E 24H-ro 28-1675 ?-160.0
Species: Homo sapiens
Database: Enrichr library LINCS L1000 Chem Pert
Set type: genes differentially expressed after treatment with a drug or compound
Resource: https://clue.io/

Up-regulated or higher (173):
CYP2W1, ITSN1, DRD3, HDAC6, BSPRY, BBLN, TRAP1, NPM1, HNF4G, DSE, PMAIP1, GPC1, ELMO3, EPN2, PMM2, FUS, ITPR2, CDH3, PKP3, CPA4, FOXRED2, ADH5, ARG2, CT62, CD81,
DRD2, HLA-C, RNF34, HACD3, APOB, EPOR, GCM2, ARF6, JUN, ASRGL1, VWA7, HCRTR2, CTF1, CEP76, H3C8, ATXN10, UNC93B1, SMC1A, JAK3, ADAMTS5, FBXO9, NPC1, CFH, APOOL, UBE2C,
RHO, DPM2, BCL2L14, ITGA10, CPED1, NRF1, CGGBP1, KIF5C, RBM15B, GYS1, APOE, DIP2C, CA4, KRT4, KIF1B, DNAJC8, CLN3, TMEM50A, PRAMEF10, ARID5A, ERLIN1, CCL25, GTPBP1, HECW1, SNCA,
RPA2, APEH, COL1A1, TRIM13, PAQR4, CFDP1, FHL5, ZWINT, HDAC1, C2CD5, NR0B1, HFE, KAZALD1, CEP83, ACTG1, NPAT, ANKRD12, EDRF1, KRT5, DNMT3L, GTSE1, TNK2, C11ORF48, DLEC1, ZXDB,
SYNGR3, GALK1, PLS1, FRS3, DYNC2LI1, ZNF287, NXT1, UBL4A, BRCA2, ZXDC, EIF3A, CCDC144A, ADAM23, PSMB1, DDX3X, DTL, COL8A2, SLC27A3, NR0B2, UBQLN2, AHR, ADCYAP1, GLUL, CHMP4A, DNAH7,
HSD17B11, GRID2, CAV3, NREP, CDHR1, EP300, CDK13, ABCA1, CNTN1, TPM1, HTRA2, CSHL1, CD58, LILRB3, MAPRE3, GPD2, GREM2, DR1, ANGPTL8, CLCNKB, ANP32A, INF2, C5, DYRK2, DPY19L1,
IGHM, EDA, FBXL12, OAT, GAPDH, DCAF10, APOC4, CAV2, POU5F1P4, OXSR1, CA14, PTK2B, FNDC3A, PYGL, DICER1, ANKRD17, CBLL1, DMAC2, INVS, AKR1C2, ARHGEF3, MELK, HSPH1

Down-regulated or lower (222):
EXOSC2, ADRB2, ATP6V0E1, COPZ1, EGFR, CDC16, LYRM1, LDLRAD4, CTDP1, ATP5MJ, NALF2, RAI14, CDH6, RADX, NPR1, HLA-DRA, TIMM17B, GPLD1, PUF60, SLC35F2, CDKL3, GPR63, C6orf62, GABBR2, EIF3M,
PSMD9, CALR, CLN3, ELMO1, IGFBP1, DAXX, RETREG2, ASB1, CTAGE11P, HKDC1, HBS1L, PIGB, INKA2, RPA1, RAC2, GTF2A1, PPIL2, BABAM2, TSPAN3, SPAG7, LSR, ALG6, CDC14B, OXCT1, CADM4,
CNOT4, PPID, CCL18, ARRB2, ABCE1, ALDH18A1, CDC14A, GRN, CCNC, COPS8, ADAM17, NPEPL1, CHRNA4, POP4, C22orf31, CMKLR1, ZSCAN12, IKZF4, IDH3G, ARHGEF16, DPYD, ERBIN, ACADL, CA12, YRDC,
NOTCH1, CD36, TSC22D3, ADCK2, AKT1, CDKN2D, CTDSP1, LAMB4, WASF3, DRD1, ARID5B, CDK2, ALPL, C14orf93, CREBBP, CD84, PTPN13, PPP1R14B, RGS2, COCH, KIFBP, ZFAND5, DFFB, ASMT, DNAJC9,
ACTR5, PDLIM2, C2, LHCGR, ARHGAP28, COL10A1, PTPRC, ASB8, GM2A, KIR2DS5, GADD45B, TCP11L1, RREB1, CD8B, AICDA, CAPRIN1, SUGCT, CMA1, CDKL5, AGXT, DNAH6, SPINK2, CYP21A2, SNX6, ANXA11,
COL16A1, BCLAF1, NGRN, HAUS7, NQO2, JMJD7, EPS8L2, TP53BP1, MAPKAPK2, IQCH, HROB, XBP1, DRAM1, BBS9, STAT5B, COX5A, TMCO1, MYO10, POU3F2, AGPAT4, ADCY2, BTN3A1, PTPN21, RSRP1, CCDC81,
CPS1, SOX11, OGFRL1, ADSL, GNAI3, DDX3X, NUS1P3, ARL4D, APAF1, BTD, NUP133, AP3D1, CBFA2T2, CCZ1, REEP4, EMC8, CCDC59, NPR2, MTA1, ARMH3, COPZ2, CACNB1, ITIH4, INTS9, BIRC2,
ODR4, PRUNE1, RECK, GRM1, TMED10, ESRRA, IGF2R, ELAVL4, NOP14-AS1, ANKRD2, CEND1, TMEM230, CTDSP2, ERAL1, ANO10, CIZ1, ZNF79, ARHGAP26, CR2, DEGS1, APC2, P4HA2, CILP, ASIC2, ID4,
COL11A1, GFI1B, CTRL, CRYBB1, CEP135, FDFT1, PXN, H4C4, STAMBP, APPBP2, COPE, GHR, MIR9-1HG, BBIP1, FLAD1, TSKU, ACAA2, DKK3, XK, LAMP5, GMNN, CD7
